Organism: Homo sapiens
Source: Harmonizome dataset NIBR DRUG-seq U2OS MoA Box Gene Expression Profiles
Set type: drug perturbation
Association: gene-drug perturbation associations by differential expression of gene following drug perturbation
Measurement: gene expression by RNA-seq

Decreased expression (3):
- TMEM33 (transmembrane protein 33)
- NPRL2 (NPR2 like, GATOR1 complex subunit)
- MYO5A (myosin VA)

Gene list: AB-09-JN93_0.1uM
Dose=0.1uM (Novartis)
